Decreased resistance to drug in CH12F3, Cytarabine 100 nM
Mus musculus, BioGRID ORCS

The authors combined chemical screens using 36 DNA-damaging compounds with targeted CRISPR knockout screens focused on 414 DNA repair genes in the mouse CH12F3 lymphoma cell line.

Cells: CH12F3 (Lymphoma Cell Line)
Setup: Drug Exposure, 12 Days, Cytarabine 100 nM
Phenotype: response to chemicals
Library: CRISPRn targeted mouse library (Liu, 2020) (CRISPRn, knockout, Cas9)
Format: Pool, negative selection
Genes scored: 566
Analysis: MaGeCK
Hit criterion: Score.1 (p-Value) < 0.05 AND Score.2 (FDR) < 0.05
Study: Liu X (2020), PMID 32355287

Hits (21):
- Pcna (proliferating cell nuclear antigen): p-Value 4.96e-06
- Ruvbl1 (RuvB-like AAA ATPase 1): p-Value 4.96e-06
- Pold1 (polymerase (DNA directed), delta 1, catalytic subunit): p-Value 4.96e-06
- Pole2 (polymerase (DNA directed), epsilon 2 (p59 subunit)): p-Value 1.49e-05
- Rpa3 (replication protein A3): p-Value 4.47e-05
- Supt6 (SPT6, histone chaperone and transcription elongation factor): p-Value 6.45e-05
- Lig4 (ligase IV, DNA, ATP-dependent): p-Value 0.000273
- Hmgb1 (high mobility group box 1): p-Value 0.000293
- Rtel1 (regulator of telomere elongation helicase 1): p-Value 0.000333
- Mtor (mechanistic target of rapamycin kinase): p-Value 0.000382
- Thoc1 (THO complex 1): p-Value 0.000392
- Ptbp1 (polypyrimidine tract binding protein 1): p-Value 0.000402
- Ppp4c (protein phosphatase 4, catalytic subunit): p-Value 0.000412
- Npm1 (nucleophosmin 1): p-Value 0.000432
- Rpa1 (replication protein A1): p-Value 0.00072
- Fanca (Fanconi anemia, complementation group A): p-Value 0.000779
- Chaf1b (chromatin assembly factor 1, subunit B): p-Value 0.000928
- Smarca5 (SNF2 related chromatin remodeling ATPase 5): p-Value 0.000998
- Ruvbl2 (RuvB-like AAA ATPase 2): p-Value 0.0012
- Trrap (transformation/transcription domain-associated protein): p-Value 0.00123
- LTO1 (ABCE maturation factor): p-Value 0.00142
